KCNQ1 knockdown 96h HA1E
Homo sapiens, Enrichr library L1000 Kinase and GPCR Perturbations

Set type: genes differentially expressed after knockdown, knockout, mutation or overexpression of the named gene
Resource: https://clue.io/

Up-regulated or higher (300):
ANGPTL3, SEMA6C, ADAR, PTGFR, ST8SIA2, PDYN, BCOR, MBL1P, KCNK15, ADRB1, ATP9A, SYNPO2L, FLT1, FHL5, MIP, CYP2U1, LGALS3BP, CCAR2, UNC45A, LY6G6E, DAO, OTOF, SNTG2, P2RX7, TRAF3,
GLT8D2, PPFIA4, SLC1A7, FCER1G, NCKAP1, DCAF1, PEX16, CDON, EIF3M, GUK1, POPDC3, SUGP1, PHAF1, GCNT4, PCDHA2, ABCC9, RBPJ, GABRQ, PCDHB17P, TTC39A, NFAT5, ANKRD40CL, GRIK3, USP8, ZNF562,
RBMXL2, FBXL18, SLC4A7, GIPR, FAAP24, SLCO1A2, OSBP, H3C8, MYOM1, EVL, CLN8, DHX8, RABGGTB, FETUB, DAPK2, SYNJ2BP, RPS16, ZNF354A, GNAO1, PRSS21, CRELD1, ACBD3, TMSB10, CC2D1A, SLC8A1,
CDKL3, CDC5L, ELOC, UNC5C, H4C7, SEC14L5, PXN, TNP2, HHLA2, VSX1, KLF7, UBIAD1, LOC100287483, VSIG4, CASS4, ZNF613, AFF3, TSPAN8, DOCK10, TAOK3, MMP7, OPRM1, ENGASE, VHL, OR2W1,
UGT2B17, CANT1, LRRC1, KIAA0509, MMP13, NRP2, KRTAP5-9, DRD3, NR5A1, PIK3CG, RAB2A, NUDT7, FOXO4, NAT1, NAA40, PAIP1, RPS6, RAB35, OBSCN, ZNF334, LARGE1, ZNF480, CRISP1, RNF144A, DYRK1A,
S1PR2, GNB5, ZC3H7A, RXRG, NOC4L, MYO5A, HTR7, FBXO40, MUC6, NOL7, DBF4B, HRC, FGF22, NUDT3, PSME4, KCNJ4, COTL1, LOC400084, MAU2, CYP2B7P, ZNF224, CDA, AOC4P, DBT, TFAP2C,
PDX1, LOC729164, CRYBB2, TNFRSF10D, CYLC1, KATNIP, HAT1, SNX5, GAD2, GBX2, DOCK3, SEMA3D, TRPC3, PPIAL4A, DCSTAMP, HNRNPU, PUS1, CEP162, ANKZF1, PTAFR, C9, EDDM3B, MRPL58, ANGPT2, B9D1,
UGDH, ZNF175, CSTA, DMBT1, TMEM238L, MYF5, FABP2, CD300C, GMEB2, KHDRBS2, GPRC5D, AMN, CYLC2, ZFPL1, CACNG5, BMP3, CD68, SIRT5, ADISSP, FGF21, EXOC5, SRRM2, RPL7, FOXL1, NPC1,
CLDN9, PAPOLG, GPR75, PDK3, DIS3, ACACB, KLRA1P, TGS1, MPI, SLC9A2, LSM12, KANK3, KCNG1, PTPN1, SPARC, BAMBI, COL6A1, PPP4R2, HCG4B, ARHGEF6, HAND2-AS1, PCSK1N, FUT4, AMD1, SLCO3A1,
HERC2P3, BAIAP2L2, KMT2D, H2BC12L, TAF7L, APOC1, XPC, TLE1, WDR70, ACTR2, CGGBP1, SEC14L3, ZNF35, CFAP46, SRR, KLHL24, DCX, DESI2, RASSF4, TBL1XR1, PAPOLB, WDR19, PRUNE1, ASAH1, ANKRD53,
GCM1, NPAP1, SH3BGR, DOCK5, OR12D3, TRPM6, ADAT1, TF, S100G, ITGB1, PRKD1, PTGS1, HNRNPH2, KIF22, CD5, ATP2B1, USP27X, ARL1, ZFHX2, ZEB1, IFNA2, APOL2, GUF1, MRPL39, KXD1,
AFF4, COL3A1, TTLL5, PCDHA10, SGSM2, PPP2CB, IFT54, FBXW10B, APIP, PCDH12, NPY2R, DNAJC24, ZNF442, TACR1, HMOX2, VENTX, THOC2, RS1, CHST5, CD177, EPS15L1, SCN11A, SLC25A46, RAB40A, CNTNAP3B

Down-regulated or lower (300):
AARS1, ABCC4, ACO2, ACSF2, ACTR1A, ADAM9, ADGRL1, ADI1, ADM, AKAP8, AP2S1, AP5S1, APLNR, APPL1, ARFGAP1, ARHGEF10L, ARMH3, ASIC3, ATP2C1, AUH, B4GALT3, BFSP2, BICDL1, BMP1, BPNT2,
BRS3, BTBD2, C11orf24, CACNB2, CACNG1, CAMK2G, CAMTA2, CAPN2, CBR1, CCIN, CCN1, CCN2, CCT3, CD19, CD9, CDC25B, CDH18, CDH7, CDK14, CDKN2D, CIZ1, CLASP1, CLCA2, CNGB3, COPB2,
CORO1B, CPE, CPS1-IT1, CRABP2, CRADD, CRB1, CSNK1E, CSNK1G2, CUL9, CYCS, CYP2A13, CYP4F8, CYP7B1, DAPP1, DDX47, DEPDC5, DNAH9, DNAJC11, DNASE1L1, DNM1, DRC4, ECEL1, EED, EEF1G, EIF2AK1,
EIF5B, ELMO3, EMILIN1, EPHA1, ERCC3, ESRRA, EVPL, EXOSC9, F10, F13B, FAM120C, FAM76A, FAM8A1, FANCA, FCHSD2, FGFR2, FILIP1L, FKBP4, FOXM1, FZR1, GID8, GOLT1B, GPR107, GPT, GRM4,
GSTT4, GTF2F1, GYS1, H2BC6, HADH, HAUS4, HEXIM1, HLCS, HOXA7, HTR1F, HTR5A, IDE, IL16, IL21R, ILKAP, JAK3, KCTD2, KEAP1, KIAA0586, KIF25, KIF5A, KLF8, LGR4, LHB, LHX5,
LINC01711, LOC440792, LOC646934, LPCAT3, LPP, LRP10, LRRC19, LRRC75B, LYZL6, MAP3K4, MAP7, MARK4, MATN2, MAZ, MBD3, MGLL, MPST, MRPL13, MRPL28, MT1X, MTMR8, MTNR1B, MYO1F, NDUFA13, NDUFA9,
NGFR, NHEJ1, NIF3L1, NQO2, NT5C, NUFIP1, NXN, OAZ3, OCM2, OGA, OR1E1, OSBPL2, OXCT1, PANK4, PARVB, PCBP4, PDZRN4, PEX1, PHLPP2, PICALM, PIGC, PIGP, PIGV, PIP4K2C, PKD1,
PLXNA3, PMS2P2, PNPLA2, POLR3D, POLR3E, POM121, POMT1, PON1, POP1, PPIB, PPME1, PPP4R4, PPP6R1, PRB1, PRMT2IP, PROC, PRR13, PTCD1, PTMA, PURA, PXDN, RAB33A, RAB3GAP1, RAB3IL1, RAB4A,
RAD51AP1, RAD54L2, RALBP1, RBPJL, RCC1L, RETREG2, RFTN1, RGCC, RHBG, RMDN3, RMND5B, RNF126P1, RNPEPL1, RNPS1, RPS13, RPS6KC1, RRH, RRM2, RRP8, RTL8A, RUSC2, SAFB, SCLY, SCN1B, SDC1,
SDF4, SENP7, SEPHS1, SERPINF2, SETD1B, SETD2, SFT2D2, SGTA, SINHCAF, SLC10A1, SLC10A3, SLC16A8, SLC22A6, SLC25A20, SLC35E2B, SLC38A1, SLC52A2, SLC5A4, SLC67A2, SLC6A16, SLC9A5, SMAD2, SMAD4, SMYD2, SND1-IT1,
SOCS7, SORBS3, SPRR3, SREBF2, STAM2, STK11, STK25, STMN1, SUPT6H, SURF2, SUZ12, TAGLN, TAS2R13, TBL1Y, TBPL1, TCF25, TIMP1, TLE5, TMEM53, TNFAIP2, TP53I3, TRPV5, TSPO, TTPA, TUBA8,
TUSC3, TWNK, UBE3A, UBL4A, UQCR10, WDR43, WDR44, WNT2, WWC3, XPO4, XRCC5, YBX3, YIPF1, ZBTB39, ZBTB43, ZBTB7A, ZFAND3, ZNF324, ZNF335, ZNF33B, ZNF446, ZNF506, ZNF668, ZNF692, ZWINT
